# LJP006 HME1 24H-A443654-1.11

Organism: Homo sapiens
Source: Enrichr library LINCS L1000 Chem Pert
Set type: genes differentially expressed after treatment with a drug or compound
Resource: https://clue.io/

Up-regulated or higher (153):
SOD2 ZBED2 CP SNHG32 XIST ADAMTS1 CD300A AIF1 LGALS3 VNN1 BCL11A C2 FABP6 TMT1A CALB1 ALDH5A1 GRN MFAP5 GOLGA8A BEX1 ASRGL1 DENND2D APOC2 NOD2 GSTM3
ADA2 LYN SCG2 TICAM1 MMP1 PTCH1 BAMBI SCGB2A1 SFRP4 ST18 E2F2 SELENOP DST CXCL10 BHLHE41 JAG1 ATP2B2 TSPAN7 ID3 SYBU ANXA9 DLX2 FRY CADM1 SERPINF1
PCDH7 ANO1 CYP2E1 GUSBP3 SH3BGRL IGFBP7 TNFAIP2 GAD1 SPEN GPX3 HSPB8 PLAGL1 ITPR1 HMOX1 ZBTB18 RNF128 CPVL DIO1 FGL2 COL6A1 PTPRD CHERP CRABP1 WT1 ZNF264
GADD45B PTGER4 CTSB DMXL2 RPL31 EPHB2 CD86 TACC1 CD4 TPD52 GPNMB OVGP1 GPM6A CST3 SLC30A1 MAFB IGFBP2 TMOD1 ADAMDEC1 MAN2B2 VTCN1 MXI1 HMGN5 NGRN LTBP1
HSPA6 CLU ATXN1 RAMP1 IGFBP5 TENT5A IDS CDK5R1 ITM2A MN1 LOC100505650 IGFBP3 KCNJ2 GUCY1A1 CD302 TLR4 CHN2 SCG5 AMFR AQP1 MCTP1 SPINK2 KYNU MLLT11 XK
SNCA CCND2 RNASET2 CCL8 GLUL ISG15 CTTN GUCY1B1 ENTPD1 APCS PCBP2 CYP26B1 DNAJC6 H1-2 PER2 LEFTY1 PDE1A NACC2 PDE10A KIF5C SPON1 SEL1L3 RGS5 ACKR3 SDC2
MEF2C ZNF91 ZMAT3

Down-regulated or lower (61):
- AGTR1 (angiotensin II receptor type 1)
- AK1 (adenylate kinase 1)
- ANXA3 (annexin A3)
- AQP3 (aquaporin 3 (Gill blood group))
- ATP1B1 (ATPase Na+/K+ transporting subunit beta 1)
- B3GNT1
- BNIP3 (BCL2 interacting protein 3)
- CA2 (carbonic anhydrase 2)
- CCNA2 (cyclin A2)
- CD36 (CD36 molecule (CD36 blood group))
- CEACAM6 (CEA cell adhesion molecule 6)
- DDIT4 (DNA damage inducible transcript 4)
- DKK1 (dickkopf Wnt signaling pathway inhibitor 1)
- EAPP (E2F associated phosphoprotein)
- FDFT1 (farnesyl-diphosphate farnesyltransferase 1)
- G3BP1 (G3BP stress granule assembly factor 1)
- GABRP (gamma-aminobutyric acid type A receptor subunit pi)
- GLOD4 (glyoxalase domain containing 4)
- H1-0 (H1.0 linker histone)
- HPGD (15-hydroxyprostaglandin dehydrogenase)
- HSPA8 (heat shock protein family A (Hsp70) member 8)
- IARS1 (isoleucyl-tRNA synthetase 1)
- IDI1 (isopentenyl-diphosphate delta isomerase 1)
- IGFBP4 (insulin like growth factor binding protein 4)
- KRT15 (keratin 15)
- LBR (lamin B receptor)
- LPL (lipoprotein lipase)
- LTF (lactotransferrin)
- MSMB (microseminoprotein beta)
- MTUS1 (microtubule associated scaffold protein 1)
- MYBPC1 (myosin binding protein C1)
- NIT2 (nitrilase family member 2)
- NNMT (nicotinamide N-methyltransferase)
- NUP37 (nucleoporin 37)
- P3H2 (prolyl 3-hydroxylase 2)
- PCNA (proliferating cell nuclear antigen)
- PDGFA (platelet derived growth factor subunit A)
- PMP22 (peripheral myelin protein 22)
- PNKP (polynucleotide kinase 3'-phosphatase)
- PNP (purine nucleoside phosphorylase)
- PPIE (peptidylprolyl isomerase E)
- PSMB8 (proteasome 20S subunit beta 8)
- PXDN (peroxidasin)
- RALB (RAS like proto-oncogene B)
- RASA1 (RAS p21 protein activator 1)
- REXO2 (RNA exonuclease 2)
- RPS11 (ribosomal protein S11)
- S100P (S100 calcium binding protein P)
- SDHC (succinate dehydrogenase complex subunit C)
- SPTLC1 (serine palmitoyltransferase long chain base subunit 1)
- SRSF3 (serine and arginine rich splicing factor 3)
- TAGLN2 (transgelin 2)
- TCN1 (transcobalamin 1)
- TGFBR2 (transforming growth factor beta receptor 2)
- TIMM17B (translocase of inner mitochondrial membrane 17B)
- TOP2A (DNA topoisomerase II alpha)
- TST (thiosulfate sulfurtransferase)
- TXNRD1 (thioredoxin reductase 1)
- TYMS (thymidylate synthetase)
- XPO1 (exportin 1)
- ZDHHC6 (zDHHC palmitoyltransferase 6)
